KU-C104219
Homo sapiens, Enrichr library LINCS L1000 Chem Pert Consensus Sigs

Set type: genes differentially expressed after treatment with a drug or compound
Resource: https://maayanlab.cloud/sigcom-lincs/#/Download

Up-regulated or higher (250):
DCXR CD19 NDUFC1 SFTPC TNFSF10 SEC62 SNX11 RRP8 EGFL6 RAB29 BANK1 CRK TFRC ENPEP CAMTA1 F2RL1 CFI BMP4 BTG3 GPR88 NPL NAMPT UGCG SLC16A4 ARHGAP15
CORO1C ACKR3 CCNB2 CXADR CTR9 TTC3 MKNK2 MCTP1 LAMP3 IL6ST BCAT1 IL1RAP YAP1 GPM6B IL16 MAPKAPK3 MPHOSPH8 SCD5 APOA1 NDRG1 ADIRF PIR MREG ID1 SH3TC1
MATN2 PRPF4 TWIST1 CCR7 STK10 OGFRL1 ANPEP RAB11FIP1 LAMB1 AUTS2 GNAL COPB1 PLEKHO1 FOLR1 POLR2H CTDSP2 LPL ABHD4 NQO1 ARHGAP29 HPGD BST2 MPZL2 PARVA GSTA1
CAT ZBTB16 AGTR1 TNFRSF12A RGS1 FABP5 ARG2 ADAM10 NTS CELSR1 EAPP GPR161 RRAS2 HMOX1 OXLD1 S100A2 SERPINH1 EZR NR1H3 CD52 SLPI CCDC59 MMP10 HPGDS FTH1
CD83 ELOVL5 RPS4Y1 RNF128 PLP1 COCH CCDC86 EHD3 NEDD9 PBX3 CST1 CLDN1 LXN PTPRG LAPTM4B TXNRD1 STEAP1B AZGP1 HSP90B1 ADGRG2 SULT1A1 ZFP36L1 SLC17A5 TMT1A RGCC
ANGPT2 EFNA1 PCYOX1 CXCL13 SHC1 NTRK2 SIX3 CDC42EP4 AHCYL1 TMEM131L CD164 PPBP CD59 AKR1C3 CR2 PI4KA APOB TBC1D9 OLFM1 MAGT1 EIF5 ERAP2 PRAME FSD1 ZNF652
MDK SLC6A14 CDC42EP3 CDK4 SLC31A1 DYRK3 EIF4G1 GSTM3 ABCC3 STC2 TBC1D9B SLC7A7 INPP4B ABCD3 LOX ADORA2B GNA13 FADS1 DCT TCTN2 PDZD2 IGF2BP3 ZNF430 IL27RA RGS20
CYB5A SLC2A3 MRPL17 GUCY1A1 SV2C MAGED2 ASPH REEP1 MECOM COBL PHLDA2 SYBU S100B OSMR PDIA3 TMEM14A FASN OPHN1 MMP12 RBMS3 ATP1A1 TRIM14 TMED5 RSL1D1 PENK
LRRC1 RADX EPAS1 PWP1 SYT1 GCH1 AHR CLU TCIM ZNF165 P2RX5 MSMO1 NCK1 L1CAM USP13 TGFBR2 ZNF395 STOM IQGAP2 TAOK3 NAAA SERPINA1 PEG10 PC HSPA5
CYP4B1 BCL6 FCMR BPHL ZNF91 ZNF586 PAN2 CDH6 LEF1 MAP2K6 DENND5A PRKAR2B NPR3 CDR2 MEIS2 CPM CD58 NELL2 RBM34 YPEL5 HOXC6 NR2F6 PAX5 UST MMD

Down-regulated or lower (247):
ANXA5, OXA1L, STAT1, EXPH5, NUSAP1, COL6A3, TMEM131, TXNDC9, CA2, HMGB3, VCL, HMGCS2, GSTT1, EPB41L4B, FSTL1, QPCT, DSE, ASPN, SPAG16, KRT6A, CHAC1, POU2AF1, LEPR, MPRIP, AMIGO2,
ADRB2, TM9SF3, DYNC1LI2, DACH1, COX7A1, EPS15, FN1, DES, HIGD1A, CILP, LUM, IFI6, DPYSL3, BMP2, SYNM, SMAD7, NUAK1, UBE2E3, ANGPTL2, PTPRD, SERPINB2, PTPRK, AMPH, LGALS1, FRAT2,
ASNS, PDGFD, CYBB, HTRA1, AQP3, MYLK, EFHD1, SPINK2, ALOX5AP, KBTBD11, RAP1GAP2, IFITM1, APOL1, KLK13, THBS2, SGK1, PLBD1, ECM1, TAF15, WDFY3, XPO7, RNF167, AMPD3, HGF, CAPG,
NMU, KIF14, ART3, PODXL, HLA-B, GPSM2, LCN2, COL2A1, CXCL5, CX3CR1, ADO, MAPK13, AKTIP, TM6SF1, MYB, PTGIS, NDRG2, BACE2, CYBA, GOLT1B, KRT14, POLG2, CPS1, RCAN2, HMG20B,
LMOD1, MAP7, GRB14, AKAP10, VOPP1, SLC39A8, DSP, S100A14, PAPSS1, TMEM147, SERPING1, INPP4A, CRYAB, LAT2, SST, GCA, IGFBP5, CXCL12, IMPA2, PCDH9, HBB, KLK10, PERP, DGKZ, PDZK1IP1,
STK38L, COL3A1, COG2, FABP7, ABCA2, EPN2, MFGE8, G0S2, DEFB1, RHOBTB1, MFAP5, IARS2, DACT1, C1S, COMP, TACSTD2, RRS1, OLFM4, BGN, METRN, GSTP1, PDLIM3, PPIF, MYH11, VLDLR,
CLDN10, PROM1, SYNJ2, MUC5B, UBR4, ACTC1, ATXN1, KRAS, EFHD2, SOX9, ITGA8, TOB1, GOT1, SPON2, CTSG, CXCL9, CCL5, COL6A2, LAMA2, CLTB, RNASE3, CCND2, MAPK6, RAB25, IRS1,
UGT2B15, CCNB1, MAP4K4, MACF1, RNASE1, KRT7, TLR4, PLN, TIMM17B, FABP4, TSPAN8, SALL1, CNN1, SPRR1B, KLK11, STK39, CKMT2, NINJ2, IL32, ABCA8, MINK1, MYRIP, GOLGA8H, CSTA, NKG7,
DSG2, YBX3, PPP1R3C, KIAA0753, IFI27, ISLR, AGR2, KRT16, TST, PLEKHA5, PIM1, SCG5, TNFRSF17, SLC17A7, ADARB1, HOPX, SATB2, NOTCH2NLA, RECK, TIMP1, INHBA, TPD52, MAN2A1, RRAGD, LCK,
DPT, KLHL21, ATP6V0D1, A2M, ADGRG6, PCSK1, NUP58, RAB3GAP1, SLC7A5, GALNT3, TFF1, TNS1, SLC75A1, GREM1, CRISP3, S100A11, OAT, MAZ, BHLHE41, EEF1A2, S100P, LEFTY1
